Gene set: Irinotecan-5 mg/kg in Saline-Rat-Heart-5d
Species: Rattus norvegicus
Database: Enrichr library DrugMatrix
Set type: genes differentially expressed in rat or human cells and tissues after a compound
Resource: https://ntp.niehs.nih.gov/drugmatrix/

Up-regulated or higher (316):
Sik1, Gfpt2, Timm17a, Nr0b2, Tnfrsf12a, Folr1, Canx, Sesn1, Hrk, Plat, Plk2, Abcf1, Per1, Cisd1, Slc25a30, Cfl1, Dsp, Bag3, Maf1, Ube2b, Hspb8, Cd74, Rraga, Cox8b, Rrad,
Gnb1, Ctss, Palm2akap2, C1h19orf81, Ucp2, Ppm1a, Pnp, Fth1, Rnf114, Inhbe, Emc3, Irf1, Txnip, Zfp36, Ubqln4, Use1, Tceal9, Pla2g5, Lmcd1, Samd9, Irak2, Rnpep, Lyz2, Klc1, Tacr1,
Ier2, Acads, Phlda1, Klf4, Penk, Btg2, Bsg, Hprt1, Ctsh, Sgcb, Ctla2a, Rgs5, Tpm4, Itm2c, Klf9, Arf4, Pdlim3, Ppp1r3c, Golga4, Fermt2, Junb, Numb, Ybx3, Clu, Pmpca,
Rbm10, Lgals3bp, Depp1, Abra, Retsat, Lmod2, Armcx3, Nap1l4, Cd63, Ivd, Klf10, Ifit2, Kti12, Lrp1, Gpc1, LOC120101643, Higd2a, Rack1, Cdc42, Dlat, Pabir1, Klc4, Pfdn1, Rpl39, Atp6v1c1,
Sparcl1, Pnpla2, Stmp1, Fos, RT1-Da, Tagln2, Cox5a, Psmd3, Cryab, Rab29, Il2rg, Xirp1, Ppp2ca, Icam2, Rbm8a, Pecr, Psmd2, Rrp7a, Kansl2, Zfp36l1, Psmb9, Mrpl18, Glod5, Hmga2, Tyrobp,
Tmem14c, Id1, Pdk4, Bzw2, Pnrc1, Rai14, Pole4, Prdx2, Tppp3, Ivns1abp, Egr1, Gadd45a, LOC100910973, Plbd2, Sh2d3c, Gda, C1qa, Ifrd1, Rps3a, Ndufs7, Egln1, Npm1, Alpk3, Mrpl15, Ccn2,
Tgm2, Wbp2, Igfbp6, Macrod1, Pkp2, Fam174a, Ramp2, Ciapin1, Selenow, Smpd1, Vps51, Hsbp1, Gja1, Sctr, Hrg, Dusp7, Irf7, Mob2, Dst, Fhl1, Gabarap, Crem, RGD1561181, S100a4, Stat1,
Tmem126a, Acsl1, Baat, Acta2, Rps20, Ddi2, Ppp1ca, Rps15, Rtl8a, Mmp2, Ccng1, Adora3, C1qb, Ddit4l, Cxcl9, Col4a1, Agrn, Tmod1, Tmem184b, Ndufa5, Clp1, Tubb5, Snw1, Pecam1, Ctsd,
Slpi, Fcgrt, Cxcl1, Cd53, Daam1, Rgs2, Klf6, Tmem134, Ppm1b, Atf3, Dusp2, Vegfa, Laptm4b, Rab11b, Got2, Kcnk3, Fech, Atp5f1d, Ghdc, Man1c1, Ppp1cb, Hspb6, Dusp8, Ifit3, Mbd3,
Plcd1, Cops4, Pln, Ddc, Scn4a, Cd36, Hspb7, Mylk3, Sec11a, Ctdsp1, C17h6orf62-ps1, Fkbp1a, Bckdk, Nudt4, Adamts1, LOC690109, Ppp1r15a, Ttn, Pkdcc, Srsf5, Kcna2, Stk10, Psma6, Trim63, Etnk1,
Nedd4, Pdlim1, Tcp11l2, Eif4ebp1, Arf5, Atp5mc3, Rhoa, Ccl6, Htra3, Nlgn2, Ndufb11, Mfn1, Capn15, Jun, Pdk1, Bzw1, Atp5mc1, Rab11a, Cox6a2, Anxa5, Mfge8, Csrp1, Helz2, Psmd4, Immt,
C1qc, HIST1H4B, Cep85, Atp5mc2, Slc38a2, Serping1, Sod1, Snx3, Dkk3, Ap1s2, Echs1, S100a16, Plac8, Esam, Ctsf, Hcfc1r1, Pkig, Oas1k, Ackr3, Vamp5, Akr1b1, Plekhb2, Atp1b3, Dhrs7c, Stat3,
Anp32a, Bri3, Stat2, G0s2, Tnfsf12, Tpt1, Csrp3, Dusp5, Cdkn1a, Rd3l, Usp18, Dot1l, Enc1, Slc25a4, Ube2z, Popdc2

Down-regulated or lower (284):
Acaa2, Acadl, Acadm, Acat1, Acot13, Acss2, Acta1, Actn2, Acyp1, Afg3l2, Ahdc1, Ak3, Akr1a1, Akt1, Alas1, Alas2, Aldh6a1, Alkbh3, Amfr, Ankrd10, Ankrd13c, Apoo, Araf, Atp1b1, Atp5f1a,
Atp5mf, Atp5pb, Atp5po, Bag6, Baiap2, Bckdhb, Bhlhe41, Bola3, Btbd1, C1qbp, Ca14, Calm3, Card19, Casq1, Casq2, Cav1, Cavin3, Ccdc141, Ccdc28a, Ccnt2, Chchd3, Chd7, Chpt1, Cidea, Ckm,
Clic2, Cmbl, Coa5, Col4a5, Col6a1, Col6a3, Cope, Cops6, Cops9, Coq3, Cox7a2l, Cox7b, Crat, Cs, Ctnnal1, Cycs, Dab2ip, Dmac2, Dnajc15, Dnpep, Dpagt1, Dstn, Dynll1, Echdc2, Eef1b2,
Eef2, Ehd2, Ehd4, Eif4e, Emc2, Etfb, Fabp4, Fahd2a, Fbxw5, Fhl2, Fmc1, Gbe1, Gclm, Gfm1, Grn, Gspt1, Gtf2h5, Hacd1, Hadhb, Hand1, Hao2, Hhatl, Hikeshi, Hk1, Hnrnpm,
Hopx, Hrc, Hspa5, Hspa8, Hspe1, Ibsp, Idh3a, Igfbp5, Inpp5a, Isg20l1, Itga7, Itgb1bp2, Kcnt1, Kdelr2, Kgd4, Klhl41, Kmt2b, Lamb1, Lamp1, Ldb3, Ldha, Ldhal1, Ldhb, Lhfpl6, LOC100125365,
Lrpprc, Ltbp4, Lum, Mccc1, Mdh2, Mfn2, Mgat3, Mgp, Micos10, Mier1, Mims1, Mlip, Mpc1, Mrpl11, Mrpl30, Mrpl41, Mrpl42, Mrpl45, Mrps16, Mrps23, Mrps25, Mrps27, Mrps9, Mtx2, Mxd4,
Mybpc3, Myl3, Ndrg4, Ndufa10l1, Ndufaf3, Ndufb10, Ndufb5, Ndufb7, Ndufb8, Ndufs2, Ndufs6, Ndufv2, Ngdn, Nid2, Nit2, Nme2, Nomo1, Nptxr, Nrep, Nudt7, Ola1, Oxa1l, Pacc1, Paf1, Park7,
Pcbp1, Pccb, Pck1, Pcolce, Pcsk6, Pdcd6, Pde4dip, Pdia3, Pdp1, Pgap6, Pgk1, Phb2, Pitpnb, Pitrm1, Plpp3, Plpp7, Pmm2, Ppa1, Ppfibp1, Ppif, Ppp1r18, Prp2, Prph, Psmb3, Psmb7,
Psmc1, Psmc4, Psme1, Ptgr2, Ptp4a3, Ptpn11, Raly, Ran, Rapgef5, Rbbp7, Rbis, Rbm18, Rbpms2, Rere, Rpl10, Rpl12, Rpl23, Rpl32, Rpl6, Rps17, Rps19, Rps5, Rps6, Rps8, Rpsa,
Rreb1, Rufy1, S100a9, Scp2, Sdcbp, Sdhb, Sdhd, Selenof, Sert1, Sh3bgr, Slc35f5, Slc4a1ap, Slc6a18, Smad5, Smap2, Snrnp27, Sod2, Son, Sorbs1, Sparc, Sptbn1, Src, St3gal5, Stip1, Tbca,
Tcea3, Tcf4, Tfrc, Tgoln2, Timm10, Timm21, Timm8a1, Tm9sf2, Tmcc2, Tmem204, Tmem256, Tmem38a, Tnni3k, Tpd52l1, Tpm1, Trak1, Trex1, Trim72, Tspan3, Ttc13, Tuba1b, Tubb4b, Txlnb, Uba2, Uqcrc2,
Uqcrh, Vdac2, Vim, Wdr1, Wdr13, Wsb2, Ybx1, Zeb1, Zfand6
